Organism: Homo sapiens
Source: Harmonizome dataset LINCS L1000 CMAP CRISPR Knockout Consensus Signatures
Set type: gene perturbation
Association: gene-gene associations by differential expression of gene A following perturbation of gene B
Measurement: gene expression by L1000 assay

Increased expression (250):
RGS10 GNAS MMP7 E2F2 PRKCA RGCC KRT7 TACSTD2 NRGN TXNDC9 RNASE6 ATP6V0E2 CD1E SLC47A1 GALNT3 KLK3 LMO3 LPAR6 CTSZ NUSAP1 SH3YL1 NPY KCTD12 CRLF1 IMPDH2
LYZ NKX3-1 LTA4H EFR3A SLC34A2 BAG3 SIRT3 ACP3 RAB25 KLK2 GPX1 HAT1 CD1C CRYBG1 VAMP8 R3HDM4 RFC2 PPBP ARG2 COPS7A CD1B NMU CDC42EP3 CD200 CTSB
TLK2 RRS1 RPL36 KCNN4 PFDN5 PDZK1IP1 CCNB2 IFT57 MAP2K6 TAL1 CYB561 DYRK3 BIRC5 PCP4 TJP2 SERPINB6 TFPI2 CETN2 CCNI EIF2S3 BAMBI ID1 LY86 PRKAR2B GNG11
MYL6B MARCKSL1 CSGALNACT1 CCDC85B MEF2C IGF1 XPO7 LTB RCBTB2 TBL1X HMG20B PSMB8 ATP5MC2 EIF3I CLDN3 ESD BANK1 LAMP3 APH1A ALCAM H1-0 ESR1 CKAP4 DDIT4 TNC
MCUB TIMM9 KRT15 CCR2 RBM38 S100A10 TRPS1 MAOA YBX3 SLC5A6 NIBAN1 LSM5 EEF1D COG7 FHL1 FCER1A IFRD2 CYP1B1 LRBA TNFSF10 PLK1 PPA1 TMOD1 FOLH1B AHCY
HNMT GALNT6 SLC4A1 EIF4EBP1 SLC25A6 TPX2 CLEC4A USP18 ACOT9 MRPL19 TM9SF3 CD2 TRAPPC3 UBAC1 TAGLN2 STEAP3 SPR TMEM14B NR1D2 NUDT1 LZTFL1 GUK1 CYRIA TEAD4 ERP29
TCEA1 RAB4A ALOX5 SPAG16 RPS5 SLC22A4 EVI2A PEBP1 KCNN2 SLC25A37 MXI1 PMEPA1 NDRG3 LILRA2 ATP5F1D NRIP3 MZT2A CIT TOR3A ID3 MRTO4 APLP2 SFTPB PF4 MYBPC1
EPHB4 CCK RPS4Y1 UBE2N HAUS4 BET1 MRPS2 KDM7A DEFB1 RNASEH2A RAB5C DES RPS9 OAZ1 GRB7 RAPGEF2 TBL1XR1 HMBS CST3 SOX9 STYXL1 PWP1 NKX2-1 LGALS1 QPCT
HLA-DQA1 OLA1 SRC EMX2 PKIA MRPS28 NDFIP1 DLX5 PPP1CB CX3CL1 LGALS13 EYA2 LY96 SIGLEC15 EPB42 MRPL23 S100A2 MUC16 CXCR4 GNB2 LSM1 RPL35 CD1A MYCL VBP1
LGR5 H1-10 NNMT ALAS2 EIF4E2 GARS1 DCK PRKAG1 PHB2 BHLHE41 HPCAL1 CDC45 DOCK4 TCAP NPM3 PKP3 LST1 NSL1 RBMX ZFP36L2 THEMIS2 IDO1 LGALS2 KLF1 LTBR

Decreased expression (249):
STK10, PCNA, AKR1C3, S100P, HSPA2, ABCA8, MAGEA3, MGLL, NID2, SPRY2, CYFIP2, PLIN2, CEACAM6, GPC3, FBN1, AKR1C1, PDGFD, DNAJA3, TCN1, CD58, HEPH, SLC12A2, CA12, AEBP1, CPM,
GCH1, ARG1, GSTA1, ADH1B, VDAC1, CXCL12, PCDH17, SERPING1, SNAI2, GPM6B, GPX2, KCNJ2, GATM, TSPAN8, BEX1, CFH, AKR1C2, PDZD2, CELF2, PFKFB3, ADIRF, SPTBN1, TENT5A, SPINK1, CXCL6,
IRS2, LGALS3BP, SLC39A14, ISLR, MRPS30, COL11A1, IQGAP2, CNN3, ANK2, APOD, ANXA3, ALDH1A1, IGF2BP3, PRSS3, PDGFRA, DCN, PAPSS2, SLC27A2, RARRES2, AKAP12, MTCL1, CDH17, HMGCS2, GNG12, DEFA4,
POSTN, HACD3, GOLGA8A, DLK1, TAGLN, PLAGL1, LAMA2, TASOR2, AGR2, ITM2A, CLPX, CLEC3B, CDH11, DUSP1, LGALS4, RORA, CAV2, UGDH, PDK4, PTGER4, ANKRD27, DNAJB6, SYNPO, PTP4A1, PKP2,
CITED2, PLS3, TFF3, DHRS2, ASS1, PCK1, GATA6, FCGBP, GAS1, CTSA, PEG3, TIMP3, ITPRID2, CRABP1, TYMS, SERPINE2, PLP1, TWIST1, MT1M, SYNE1, CILP, TPD52, RGS16, ANKRD10, RNASE1,
PCSK6, DYNLL1, GALC, AKR1B10, TGFBR3, WWTR1, ANKS1A, HMOX1, PTPRZ1, NYNRIN, PHLDA1, PLSCR4, TSPAN13, ARHGAP29, GAS7, SPRY1, QPRT, GPRC5B, ANKRD11, JAM3, PIR, FABP4, MMP2, RHOBTB3, DAAM2,
RIN3, COL5A2, ARHGEF40, PHACTR2, HSPA4L, DPP8, AOX1, COL6A2, UGCG, NID1, ABHD3, CCND2, CYP26B1, ROBO1, DDR2, CAV1, GAB2, H1-2, DACT1, CST7, C14orf132, ME1, ACTN4, OLFML2A, SDC3,
CTSG, DDX42, ADCY9, GLS, COL9A3, S100B, MFAP5, FBLN5, MAGEA12, NCOA2, MECOM, S100A4, FCGR3B, ADAM10, ALDH3A1, MACF1, COL4A5, ELANE, ANKRD12, CDO1, LAMA4, SLC25A46, TFF1, EGFL6, MLLT11,
SLC20A1, ENPP4, CLIC5, SWAP70, GULP1, GBA1LP, STK26, GREM1, UGT2B15, PDCD6IP, RCAN2, PMP22, SYBU, NAP1L2, SLC19A2, HSPA9, SLC38A1, POF1B, NPY1R, CTSK, STK38, RBPMS, CMAHP, RPS6KA5, CLIP2,
HPGD, QKI, SELENOP, TMED5, CYTL1, RASSF2, UGT2B28, HSPB8, ARL14, RUNX1T1, TFRC, TARP, ADH1C, MAPKBP1, AGTR1, MIR22HG, RBL2, LMCD1, TRIB2, ACKR3, TMEM230, F2RL1, NBPF10, PROM1

Gene list: FCGR2B
Fc fragment of IgG, low affinity IIb, receptor (CD32). The protein encoded by this gene is a low affinity receptor for the Fc region of immunoglobulin gamma complexes. The encoded protein is involved in the phagocytosis of immune complexes and in the regulation of antibody production by B-cells. Variations in this gene may increase susceptibilty to systemic lupus erythematosus (SLE). Several transcript variants encoding different isoforms have been found for this gene. [provided by RefSeq, Jun 2010] (NCBI Entrez Gene Database, 2213)
Link: https://ncbi.nlm.nih.gov/gene/2213
